Gene set: CPC018 HT29 6H-r(-)-propylnorapomorphine-10.0
Species: Homo sapiens
Database: Enrichr library LINCS L1000 Chem Pert
Set type: genes differentially expressed after treatment with a drug or compound
Resource: https://clue.io/

Up-regulated or higher (25):
PIGB, CHRNA4, BATF, APOE, BCLAF1, NALF2, JPT2, DSG2, EP400, COL4A3, FGF5, POP4, SH3BP5, CTBS, ANKRA2, PLXDC1, NAXD, DTNB, ATXN2L, TSC22D3, NOTCH1, RFC5, LINC00574, CCL5, RFX1

Down-regulated or lower (14):
ALDH4A1, APOOL, AURKA, DR1, EN1, EPS8, HILPDA, IL16, MMP2, NOS3, NPBWR2, PMP22, PMPCA, ST3GAL6
